Organism: Homo sapiens
Source: Harmonizome dataset Carcinogenome Chemical Perturbation Carcinogenicity Signatures
Set type: small molecule perturbation
Association: gene-small molecule perturbation associations by differential expression of gene following small molecule perturbation
Measurement: gene expression by L1000 assay

Increased expression (23):
CYCS HERC6 HEBP1 CBR3 CXCR4 ABHD6 NOSIP GPER1 CDCA4 CHN1 NOL3 JADE2 IKBKE EGF TIAM1 ZNF589 RAB21 DCUN1D4 SFTPB APBB2 FBXO46 PAF1 POLE2

Decreased expression (18):
- DSG2 (desmoglein 2)
- LDHD (lactate dehydrogenase D)
- DHRS7 (dehydrogenase/reductase 7)
- VAT1 (vesicle amine transport 1)
- ST6GALNAC2 (ST6 N-acetylgalactosaminide alpha-2,6-sialyltransferase 2)
- CCNB2 (cyclin B2)
- OXA1L (OXA1L mitochondrial inner membrane insertase)
- NGRN (neugrin, neurite outgrowth associated)
- HSPA8 (heat shock protein family A (Hsp70) member 8)
- ZMIZ1 (zinc finger MIZ-type containing 1)
- CDC25B (cell division cycle 25B)
- MAP2K5 (mitogen-activated protein kinase kinase 5)
- CHIC2 (cysteine rich hydrophobic domain 2)
- WASHC4 (WASH complex subunit 4)
- RBM34 (RNA binding motif protein 34)
- VPS33B (VPS33B late endosome and lysosome associated)
- GLOD4 (glyoxalase domain containing 4)
- KRT7 (keratin 7)

Set: CRCGN008_HEPG2_24H:D19
citral 40.6 um perturbation at 24 h in HEPG2 (Carcinogenome)
